Gene set: LJP005 BT20 3H-CGP-60474-10
Species: Homo sapiens
Database: Enrichr library LINCS L1000 Chem Pert
Set type: genes differentially expressed after treatment with a drug or compound
Resource: https://clue.io/

Up-regulated or higher (33):
AKR1C1 AKR1C2 BID CCL20 CFD CHRDL1 CLEC2B COL3A1 COL6A3 COMP CRLF1 DPP4 EIF1AY FHL1 FKBP11 FKBP1B HOPX IGFBP2 MAOA MAPK1 PAPSS1 PLS3 PRKACB PRKCH PSMB9
PTGDS SPARC STEAP1 TCAP TFPI TMT1A TNFSF4 TSPAN7

Down-regulated or lower (57):
AHR ATF5 AURKA BAG5 BAMBI BHLHE40 BTG1 CBR3 CDC25A CDCA4 CDKN1C CXCL14 DNAJB1 DUSP4 EGR2 FOSL1 FZD7 GATA3 GATA6 GDF15 GSDME HES1 HMOX1 HSPA6 IER2
IER3 JUNB KAT6B KIF14 KLF10 KLF4 KRT6B MAP7 MARCKS MAT2A MCL1 MRPS30 MYC NFKBIA NRIP1 PAIP1 PHLDA1 PNMA1 PROM1 RNF19B RPP38 RRS1 SGK1 SLC7A11 SOX9
TFAP2A THBS1 TIMM9 TIPARP UTP3 WEE1 ZFP36
